# RUXOLITINIB

Organism: Homo sapiens
Source: PTMsigDB
Category: sites that change under a drug in P100 assays

Proteins with sites that go up (76):
- ATF2 (activating transcription factor 2): S90 up
- SPRED1 (sprouty related EVH1 domain containing 1): S238 up
- ARHGEF7 (Rho guanine nucleotide exchange factor 7): S694 up
- SEPTIN7 (septin 7): T426 up
- CRACD (capping protein inhibiting regulator of actin dynamics): S556 up
- COPS3 (COP9 signalosome subunit 3): S410 up
- PHC3 (polyhomeotic homolog 3): S842 up
- CD2AP (CD2 associated protein): S458 up
- PLEC (plectin): S4386 up
- FLNA (filamin A): S2414 up
- SRSF10 (serine and arginine rich splicing factor 10): S131 up
- SH3GL1 (SH3 domain containing GRB2 like 1, endophilin A2): S288 up
- BIN1 (bridging integrator 1): S331 up
- TP53BP1 (tumor protein p53 binding protein 1): S1317 up
- ABI1 (abl interactor 1): S323 up; S183 up
- CBX3 (chromobox 3): S176 up
- AKAP12 (A-kinase anchoring protein 12): S1328 up
- MATR3 (matrin 3): T150 up
- DBN1 (drebrin 1): T346 up
- ROCK2 (Rho associated coiled-coil containing protein kinase 2): S1361 up
- CENPC (centromere protein C): T130 up
- RPLP1 (ribosomal protein lateral stalk subunit P1): S104 up
- H1-3 (H1.3 linker histone, cluster member): T147 up
- PPP1R14B (protein phosphatase 1 regulatory inhibitor subunit 14B): T143 up
- TCOF1 (treacle ribosome biogenesis factor 1): S906 up
- COPB2 (coat protein complex I subunit beta 2): S859 up
- ATAD2 (ATPase family AAA domain containing 2): S41 up
- ACIN1 (apoptotic chromatin condensation inducer 1): S838 up
- EDC4 (enhancer of mRNA decapping 4): T693 up
- NCOA5 (nuclear receptor coactivator 5): S126 up
- NASP (nuclear autoantigenic sperm protein): S421 up
- PUM1 (pumilio RNA binding family member 1): S209 up
- RBM15 (RNA binding motif protein 15): S292 up
- ATG4C (autophagy related 4C cysteine peptidase): S451 up
- WDR62 (WD repeat domain 62): S1123 up
- SH3KBP1 (SH3 domain containing kinase binding protein 1): S230 up
- HNRNPM (heterogeneous nuclear ribonucleoprotein M): S452 up
- A9Z1X7: S560 up
- RPS6 (ribosomal protein S6): S236 up
- ANP32A (acidic nuclear phosphoprotein 32 family member A): S17 up
- CDK3 (cyclin dependent kinase 3): Y15 up
- AFAP1L1 (actin filament associated protein 1 like 1): S747 up
- INF2 (inverted formin 2): S359 up
- PAK2 (p21 (RAC1) activated kinase 2): S141 up
- CEP170 (centrosomal protein 170): S359 up
- FRMD4A (FERM domain containing 4A): T897 up
- CDK2 (cyclin dependent kinase 2): Y15 up
- EEF2 (eukaryotic translation elongation factor 2): T54 up
- OXSR1 (oxidative stress responsive kinase 1): S427 up
- NCOA3 (nuclear receptor coactivator 3): S857 up
- SRRM1 (serine and arginine repetitive matrix 1): S638 up
- H1-10 (H1.10 linker histone): S2 up; S31 up
- MCM6 (minichromosome maintenance complex component 6): S13 up
- UNC13D (unc-13 homolog D): S150 up
- HP1BP3 (heterochromatin protein 1 binding protein 3): S465 up
- CNOT12 (CCR4-NOT transcription complex subunit 12): S672 up
- RNPS1 (RNA binding protein with serine rich domain 1): S266 up
- KAT7 (lysine acetyltransferase 7): T88 up
- MAPK14 (mitogen-activated protein kinase 14): Y182 up
- CRTC1 (CREB regulated transcription coactivator 1): S113 up
- SH2D3A (SH2 domain containing 3A): S145 up
- SIN3A (SIN3 transcription regulator family member A): S860 up
- EIF4G1 (eukaryotic translation initiation factor 4 gamma 1): S1145 up
- SLAIN2 (SLAIN family member 2): S366 up
- HMGA1 (high mobility group AT-hook 1): S44 up
- AJM1 (apical junction component 1 homolog): S109 up
- TRIM28 (tripartite motif containing 28): S473 up
- MYO9B (myosin IXB): T1346 up
- INPP5F (inositol polyphosphate-5-phosphatase F): S123 up; S1069 up
- METTL3 (methyltransferase 3, N6-adenosine-methyltransferase complex catalytic subunit): S243 up
- RBBP7 (RB binding protein 7, chromatin remodeling factor): S3 up
- MAP2 (microtubule associated protein 2): S1782 up
- GIGYF2 (GRB10 interacting GYF protein 2): S30 up
- NFATC2 (nuclear factor of activated T cells 2): S110 up
- ARHGEF12 (Rho guanine nucleotide exchange factor 12): T736 up
- MAGED2 (MAGE family member D2): S206 up

Proteins with sites that go down (72):
- EPB41L2 (erythrocyte membrane protein band 4.1 like 2): S87 down
- APBA2 (amyloid beta precursor protein binding family A member 2): S480 down
- MORC2 (MORC family CW-type zinc finger 2): T717 down
- ADD3 (adducin 3): T691 down
- PDS5B (PDS5 cohesin associated factor B): S1257 down
- PPP1R1A (protein phosphatase 1 regulatory inhibitor subunit 1A): S67 down
- MPRIP (myosin phosphatase Rho interacting protein): S993 down
- BRIP1 (BRCA1 interacting DNA helicase 1): S206 down
- KDM3A (lysine demethylase 3A): S445 down
- VASP (vasodilator stimulated phosphoprotein): S239 down
- UBAP2L (ubiquitin associated protein 2 like): S609 down
- HDGFL2 (HDGF like 2): S454 down
- MTCL1 (microtubule crosslinking factor 1): S1730 down
- MYCN (MYCN proto-oncogene, bHLH transcription factor): S62 down
- MAP1B (microtubule associated protein 1B): T2034 down
- VIM (vimentin): S42 down; S459 down
- PRAG1 (PEAK1 related, kinase-activating pseudokinase 1): Y413 down
- HNRNPU (heterogeneous nuclear ribonucleoprotein U): S4 down
- MYBBP1A (MYB binding protein 1a): S1290 down
- LRRC47 (leucine rich repeat containing 47): S431 down
- STMN1 (stathmin 1): S63 down
- TNK2 (tyrosine kinase non receptor 2): Y827 down
- PRC1 (protein regulator of cytokinesis 1): T481 down
- RBBP5 (RB binding protein 5, histone lysine methyltransferase complex subunit): S497 down
- MAP4K4 (mitogen-activated protein kinase kinase kinase kinase 4): S639 down
- CCNYL1 (cyclin Y like 1): S95 down
- CARHSP1 (calcium regulated heat stable protein 1): S30 down
- NDRG2 (NDRG family member 2): S332 down
- PML (PML nuclear body scaffold): S505 down
- AFF4 (ALF transcription elongation factor 4): S487 down
- EFS (embryonal Fyn-associated substrate): S298 down
- NUMA1 (nuclear mitotic apparatus protein 1): T2106 down
- PRX (periaxin): S965 down
- ATG9A (autophagy related 9A): S735 down
- REXO4 (RNA exonuclease 4): S15 down
- SSH2 (slingshot protein phosphatase 2): S461 down
- ZBTB21 (zinc finger and BTB domain containing 21): S411 down
- ZRSR2 (zinc finger CCCH-type, RNA binding motif and serine/arginine rich 2): S384 down
- ASAP1 (ArfGAP with SH3 domain, ankyrin repeat and PH domain 1): S839 down
- CFL2 (cofilin 2): S3 down
- DSTN (destrin, actin depolymerizing factor): S3 down
- EHD2 (EH domain containing 2): S468 down
- CDC42EP1 (CDC42 effector protein 1): S350 down
- DDX21 (DExD-box helicase 21): S71 down
- MSL2 (MSL complex subunit 2): S345 down
- TMPO (thymopoietin): S351 down; S306 down; T208 down
- CTNND1 (catenin delta 1): S252 down
- HNRNPA3 (heterogeneous nuclear ribonucleoprotein A3): S14 down
- NUP153 (nucleoporin 153): S529 down
- TBC1D4 (TBC1 domain family member 4): S341 down
- SRSF11 (serine and arginine rich splicing factor 11): S449 down
- IGF2R (insulin like growth factor 2 receptor): S2409 down
- NPM1 (nucleophosmin 1): S143 down; T199 down; S254 down; S254 down
- WIZ (WIZ zinc finger): S1134 down
- HMGN2 (high mobility group nucleosomal binding domain 2): S29 down
- PLIN3 (perilipin 3): S241 down
- HUWE1 (HECT, UBA and WWE domain containing E3 ubiquitin protein ligase 1): S1084 down
- PRRC2C (proline rich coiled-coil 2C): S878 down
- PDCD4 (programmed cell death 4): S457 down
- TPX2 (TPX2 microtubule nucleation factor): S486 down
- PI4KB (phosphatidylinositol 4-kinase beta): S428 down
- H1-4 (H1.4 linker histone, cluster member): T18 down
- NEK4 (NIMA related kinase 4): S340 down
- MARCKS (myristoylated alanine rich protein kinase C substrate): S167 down
- CDH11 (cadherin 11): S714 down
- CAP1 (cyclase associated actin cytoskeleton regulatory protein 1): S308 down
- AHNAK (AHNAK nucleoprotein): S135 down; S5841 down
- BCLAF1 (BCL2 associated transcription factor 1): S648 down
- URI1 (URI1 prefoldin like chaperone): S372 down
- ADD1 (adducin 1): T724 down
- MKI67 (marker of proliferation Ki-67): S357 down; S1207 down
- NUCLEOLIN (nucleolin multifunctional protein): T121 down; T76 down

Proteins with sites that go both ways (5):
- LARP1 (La ribonucleoprotein 1, translational regulator): T785 up; S824 down
- HNRNPLL (heterogeneous nuclear ribonucleoprotein L like): S61 up; S68 down
- SRRM2 (serine/arginine repetitive matrix 2): T2409 up; S1320 down
- RTKN (rhotekin): S520 down; S106 up
- MAP4 (microtubule associated protein 4): S941 down; S806 up
